Gene set: CRCGN016_MCF10A.WT.HP_24H:M18
Species: Homo sapiens
Database: Harmonizome dataset Carcinogenome Chemical Perturbation Carcinogenicity Signatures
Description: chlorphenamine 11.09 um perturbation at 24 h in MCF10A.WT.HP (Carcinogenome)
Set type: small molecule perturbation
Association: gene-small molecule perturbation associations by differential expression of gene following small molecule perturbation
Measurement: gene expression by L1000 assay

Increased expression (12):
KLHL21, SPAG4, SGCB, ST3GAL5, HBA1, MAMLD1, CCL2, ACAA1, ZNF395, PRKAG2, DHRS2, KLHL9

Decreased expression (9):
FASTKD5, G3BP1, GDF15, TRIB3, MAP4K4, LYPLA1, C2CD5, HEATR1, XPNPEP1
